# DMNB

Organism: Homo sapiens
Source: Harmonizome dataset LINCS L1000 CMAP Chemical Perturbation Consensus Signatures
Set type: small molecule perturbation
Association: gene-small molecule associations by differential expression of gene following small molecule perturbation
Measurement: gene expression by L1000 assay

Increased expression (327):
CRYGA, CRYGC, ANKRD36BP2, PKD2L2, TEX12, POLR1F, IFNA2, ZNF780B, CDH8, MAML3, KIAA1549L, GUCY1A2, TMOD2, HSPA12A, PTRH2, GPR45, TRMT44, LINC02249, EPM2A, ERICH1, NXPE3, GYPE, NEB, GCM2, DGCR5,
OR11A1, QPCTL, ACOXL, SOHLH2, TAS2R4, SLC7A9, ZBTB33, LINC01587, KCNK13, DLG2, MGAT5, URB2, KPNA2, ABCB9, CDK17, HSD3B1, SETD3, PSMB9, RS1, CHRNA10, DKK4, CKS2, PCDHA2, CLCA3P, PARPBP,
POU3F1, KNL1, ANKRD53, XPA, SLIRP, RANBP6, PART1, GNLY, PRAMEF12, NDUFAF5, MTERF3, HPS6, GLRX5, TNP2, PDE12, TRPC6, PSME2, AMD1, RFK, CCNA1, NOL11, CYRIB, DDX10, RLN1, AKAP5,
GUCA1B, FAM135A, SACS, ZNF236, NAT8B, NPPA, KCNQ3, SEC14L5, IL32, GPR4, SPINT3, MPIG6B, TGS1, PAX4, FGF20, SYNCRIP, TYROBP, CENPQ, ATP5MC1, IFT54, HCN4, TRHR, HES2, ACTR5, ZNF174,
LLPH, DUSP7, SIGLEC7, EML1, CDK2, FAT4, DEGS1, ZNF696, TAP1, HDAC2, IFI27, ASB4, UTP18, NGDN, THAP9, CLIC5, LIFR, LBX1, EBNA1BP2, TSLIG3A, DHX15, FOXD3, PACC1, NCR1, CASS4,
ESR1, RFC3, IL9, ELOC, TRAPPC13, SP110, F2RL1, ADAMTS3, BLCAP, ETF1, POP1, KCNAB1, GPC5, CSTF1, ADAM29, MOG, ZNF613, CDKN2A, ARHGEF26, DNMT3L, YTHDF1, EOLA1, FGF13, ANKRD27, C1orf174,
LTN1, NUBP2, PAPOLB, WDR4, MSLN, ABCE1, TMEM143, BAG5, MAPK8IP1, RNF139, RBM38, GFM1, GNAL, HDAC3, RPS14, DDO, DGKB, PRR5L, PDE4D, HCK, TKTL1, C9orf78, KCNMB4, GPR22, SYN3,
SLC31A2, PALMD, HOXC4, KIF26B, SLC25A44, ATG3, CD7, SNCA, GJA3, SOX17, POLE3, GCA, PPIA, SCN1A, NCAPD3, FAM111A, ANOS1, IFIH1, IFI44, WT1, RAP2B, MORC1, H2AZ1, ERVMER34-1, TLR3,
SRF, RIGI, SCAI, TMA7, RAB32, TRIM14, CPA4, FOXJ3, GJA5, KCNJ3, MTM1, CEP55, PEX13, WWTR1, FASTKD2, MYO7B, ASNSD1, G3BP1, CYP46A1, ADGRB3, MIPEP, BMI1, NHLH1, ISOC1, NPHS1,
VHL, HERC4, SNHG20, PDZRN4, ACSBG1, UCHL3, LZTS1, PALB2, RAMP2, RAB9BP1, NFKBIE, CASP1, PSMB8, PPM1B, LDOC1, TMEM121, ANO2, BMPR2, KCNMB2, RFPL1S, RABEPK, SLC25A17, PSMC1, SAA3P, TRIM37,
MAPRE1, POP4, YTHDF3, RIOK2, ITPKA, RRP15, LCP1, CYP1A1, TGFB2, NOP56, LAMB4, NMUR1, CCL2, DDIT3, AIF1, FRG1, TMEM165, LMO2, POPDC2, MYH15, MCMBP, ZNF234, OGN, RBL1, DNAH9,
SENP7, FRMD4B, TRIM36, TTK, PRPH2, TM4SF1, IFIT1, IL10, RCAN3, RTCB, CSE1L, CLCN5, MEIS2, STK17A, EXOSC1, NAALADL1, ETS1, SMS, TRMT9B, SLC25A23, TOB2, RIC8B, NPY2R, GRSF1, WNT7A,
RASGRF1, MSH2, PSPC1, PHB1, ALPI, GNL3, CA6, AMACR, ALOX15B, CCDC40, PEX3, POLR1C, VCAM1, GMPR, VCPIP1, TMEM11, GBP1, RAPGEF3, MCM6, HABP4, UBE2D2, MCF2, RALB, PPM1D, ZNF157,
GP5, CASP7

Decreased expression (304):
OR2W1, ZNF550, FOXE3, PCK2, ACRV1, HTR5A, RPL41, SEC14L4, TFDP3, ZNF154, CARS1, ERO1A, ADRA1D, VPS52, NUPR1, ADAM5, SCUBE3, IQSEC2, ABTB2, AARS1, EIF4EBP1, PFKFB4, CCDC30, RAD50, AMOT,
LRRC23, AKAP9, ATP1B4, FBXO4, C5, MTA2, MUSK, NFE2L1, RNF24, TSC22D3, ODF1, RUSF1, SPHK2, MLXIPL, GDNF, PEF1, DDIT4, P4HA1, OR1A1, CYP2C18, ZCWPW1, RDH16, PDIA4, RPL7A, TADA3,
MAU2, GPR162, SYT17, ETFB, ERCC1, PSORS1C1, ANXA10, ZNF274, HPX, SLC8A2, PCBD1, IL3RA, RPL3, LONP1, PPP2R1A, DCPS, TSBP1, EPHA1, CYP4F12, PRSS53, CXCR1, CXXC4, KCNN1, BCKDHA, ACTR1B,
CNGA1, ADH1C, DPP3, ARHGEF10L, SHMT2, SCMH1, STYXL1, DNAH2, NXPH3, ANKMY1, ADM2, ACOT11, ATP13A1, CDK16, MUC6, CFHR2, GLP1R, MYOC, ZNF695, METTL25B, CLPS, BRAF, GPRC5D, CBS, FBXO42,
ULBP1, TMEM151B, SEC14L1P1, TBC1D22A, CCDC68, SPAG7, PER1, DDX41, TTLL1, ALG12, P4HA2, ALDH1L1, USP11, MID1IP1, PTPN7, SMARCA1, VPS39, AMBRA1, CD82, GSE1, ERN1, ZFPL1, PHF8, C6, MYO7A,
PSMC4, NEK1, GATB, DDR2, GLRA1, MPDU1, C8B, MIR600HG, TJAP1, TCL6, MARK1, TKFC, STAT6, PRPS1L1, KLKB1, TCIRG1, PRPS1, FAM13A, RALGDS, LRP5, PIGO, BDH1, TMEM248, EIF4H, CACNB1,
MARS1, GRB14, GABRD, ZNF862, TMEM214, LRRC31, RPS20, PRPF8, STEAP3, SF3B2, KATNIP, MSI1, CHD2, PLAC1, MAP2K5, PPP6R2, PDE4C, GBA1LP, DGKQ, NRXN3, KAT5, EXTL1, IL16, ACSM5, TRIM31,
PSCA, BAG6, UST, CBL, TIMP4, DNAJC10, SLC9D1, SLC43A1, TRAF1, EFCAB6, GRTP1, PSAT1, TBC1D5, CEBPG, SERPINH1, CLASRP, STK39, TYW1, PLCD1, CNNM2, RPS6KA6, EPHB1, F3, ZDHHC3, TSC2,
PHGDH, CWC25, KRT24, FLII, ARHGEF2, KDM8, SH2D2A, RASA3, COL4A4, TMPRSS11D, EEF2KMT, RNF2, CPSF4, ZNF282, PLOD1, PAK4, CCS, CMKLR1, SVEP1, BET1L, PLPP3, USP47, GAA, MIR124-1HG, ERLIN2,
FLOT2, SNX13, PARD6A, TMEM260, RPS6KA4, TAF7L, TACC1, MZF1, ACIN1, C8A, LRAT, RCVRN, SAV1, AP1G2, TM4SF5, MAN2C1, CCNL2, SMURF1, SLC12A6, PIGV, EML2, PRMT5, OSBPL3, LIPF, STAMBPL1,
AGR2, RUVBL2, METTL22, CHMP2A, ATP2B2, PSG5, SLIT2, GFRA4, CUL9, ATP4A, BCL6, CORO1B, KLHL27, TEX41, AIP, SLC38A7, GPR35, WSB1, CXXC1, LRRC36, RPS11, SH2D4A, GADD45G, NADSYN1, ABCG5,
SSX3, VPS53, ASCL3, GOT1, PDE3B, TMEM161A, GPLD1, MUC5AC, GOLIM4, TMEM47, RHCG, SPP2, WAS, BEX1, HMGN1, DDX49, PDCD6IP, TMED1, LOXL3, CTSA, NDRG2, HEXA, COPE, MEFV, DZIP3,
MORC4, ZDHHC4, SETD4, MAP1B
